Organism: Homo sapiens
Source: Harmonizome dataset LINCS L1000 CMAP Chemical Perturbation Consensus Signatures
Set type: small molecule perturbation
Association: gene-small molecule associations by differential expression of gene following small molecule perturbation
Measurement: gene expression by L1000 assay

Increased expression (219):
FUBP3 SMC5 P3H2 VAPA UBP1 EXT1 ADNP2 KCNK3 SOCS5 CD4 NBR1 KCTD3 PDSS2 UBE2D3 CDC73 FZD7 LUZP2 GLOD4 APP NHLRC2 CLCN4 TMEM131L APOOL KLF11 NAP1L2
KAT2B CCL23 IMPACT TOR1AIP1 ELF2 PPARGC1A APOBEC3B RASSF2 PWAR5 ADGRL4 NAV3 SELPLG TACC1 LDLRAD4 TRA2B ALCAM CEP70 DHX29 CLCN5 SIKE1 FST ITGB1 TRAPPC11 PPP4R1 VEZF1
GAST STXBP3 TCP10L3 COL9A2 RHOA METTL4 MORF4L1 PDE5A CHFR ZMYM4 PHACTR2 VCL CILK1 BLTP3B CNGB1 NUP50 CDC7 SEC23B C6orf62 EN1 ROR1 UBB ATP5F1A SLITRK5 LIN28A
RBL1 ZNF442 ARHGEF9 UBR2 TRDMT1 PRPF38B ZNF257 SOS2 MBNL1 TADA2A LRAT HNRNPH2 PTPRZ1 PPM1B RGS4 CROCCP3 ACSL1 GLS GOSR1 RAD21 LRP6 LTN1 P4HA1 IGFBP7 P2RY13
MAP1B LCP1 MMP20 MARK1 TRMT1L NAA50 SEZ6L TMA16 AVPR2 IER2 SLITRK3 H2AZ1 DEK CPB1 POFUT2 ACTR3 PRSS1 MMP1 PKN2 ZFX EDIL3 UBE3A FGL2 ADAM9 FYB1
TRPC4 TVP23B DCAF8 PTP4A2 ENAH BTAF1 DPYD PBX1 GPR176 TPM1 GPR183 ACADSB CTSG RGP1 MORC3 SRSF3 ARB2A VCAM1 RCAN1 PAFAH1B1 CDH2 PPP1R12A HMGB2 SLC34A1 GPR63
CD2AP FBXW11 ARF4 SMCHD1 BIRC2 MFAP3L NACA2 NAIP SOCS6 TMEM47 HNRNPA2B1 RAB7A TUG1 PODXL H2BC21 MSN CHST11 CAT YES1 KLF10 DYRK1A HMGN4 RAB33B EHHADH CREBL2
NEK1 TSPYL4 LIPF SNRPN SHQ1 APPL1 ATP4B HIPK1 GABRB3 ERCC6L VASH2 KDM6A AP1AR ZKSCAN5 CHAC1 ASTN1 FNBP1L LMO1 SLTM RRN3 UST ZNF518A LIN7C USP32 TRMT5
GPR37L1 ITGA8 BICRAL ATXN10 NUDT15 SYT17 FSTL4 NRTN DOCK10 KCNH6 KRIT1 SCARF1 ETAA1 NDUFA5 CASC3 SMC3 USP32P2 EIF4E GREM2

Decreased expression (232):
PAFAH1B3, BDH1, RPL29, CACNB3, NDUFA3, UNC93B1, RNF185, SOX4, P2RX5, INF2, GABPB1, ENTPD6, COG4, CBR1, SLC35H1, AKR1C3, OSBPL3, LAMTOR2, RGCC, AOC1, ITGB5, STX1A, IL22RA1, GPR153, HSP90B2P,
FMR1, NELFCD, MRPL16, PLCG1, UCKL1, KMT2A, CTNNBL1, ST14, RPL10A, PYGB, ARHGEF5, ADRM1, DHX58, RTEL1, KIF5A, ADAP1, SRPX2, FCRL2, ISG20, CEACAM5, DTX4, CAMK2A, ECH1, BNC2, TSPAN3,
TNFSF14, SH3GL3, UNC119, SCEL, EDEM2, SLC67A1-AS, GSTP1, OPHN1, SPTBN2, ZMAT4, ITGB4, RAB40B, MYCNOS, IL22, TDRD3, STK25, RPL35A, CD70, SLC19A3, VILL, PPP5C, CGB3, ANKLE2, C1orf35, PIGT,
HNRNPF, ZNF428, DBNDD1, ATP2C2, TMEM140, HTR1E, SACK1E, ZNF536, RPL19, RETREG1, ITGB3, PRPF31, COPS8, CLDN3, SCCPDH, CTTN, SLC6A6, ABI2, SYN1, AHNAK2, TFPT, NT5E, SFTPA2, LRRC42, PRKCD,
BCL7C, FUZ, ZNF816, ZNF706, CAMK1D, SNED1, B3GNT3, PRSS22, SFTPB, ATXN2, PTENP1, BAZ2A, CHODL, GABRE, ZNF133, PICK1, ARHGEF16, SERPINA1, RASSF7, PRKD2, COL17A1, EPS8L3, MNMIP1, KLK7, XRCC1,
CHMP2A, LINC00623, TINAGL1, POLR2J, TNFRSF13B, NUP188, DDX27, SCNM1, SP110, GUCY1B2, DGAT1, AKAP1, RUFY2, SLC35C1, TRPC4AP, CRLF1, HMGB3, NUP62, NOS1AP, ELOB, FGD6, NUP210, SPPL2B, CEACAM6, EDC3,
GFRA1, CRYBB2P1, HMOX2, SCN3B, HMX1, EDN1, BLVRA, EVPL, SCP2, CHRNB3, CLUHP3, PSMD8, GCNT3, SMAGP, RPL35, ELAVL1, CLTB, PMS2P5, PSMD1, CSTB, MXD4, CNPY2, PQBP1, ARHGDIG, TRAPPC6A,
USH1C, KIR3DL3, DHRS9, EMX1, OTUB2, APOL2, FASTKD2, CSK, PDCD6, ZBTB44, CAMKV, KDM4B, OLA1, MAPK3, ABHD11, SPTLC2, SULT2B1, CYP11B2, ZNF446, UBXN1, BFAR, ABCF2, C3, HINT1, PPP1R16B,
SCRIB, PMEPA1, TOP6BL, TXN, TPSD1, MYO1A, FLAD1, NDUFS8, MZT2A, CUL1, BAD, PGBD5, TFF3, PGM1, PLXNB1, GUCA1B, PDPR, SETD5, MC5R, ABCB8, ATP5MC1, UCHL1, RPL36, VTI1B, GTF2F1,
JAK3, SLC39A4, RRP1, NQO1, CLBA1, APH1A, KRT83

Gene set: BRD-K52630978
